Gene set: GSE127251 Ucp1-KO 30C CDiet Mm InguinalWAT
Species: Homo sapiens
Database: Enrichr library Diabetes Perturbations GEO 2022
Study: GSE127251
Set type: genes differentially expressed in disease samples or models against controls
Resource: https://appyters.maayanlab.cloud/#/Gene_Expression_T2D_Signatures

Up-regulated or higher (94):
A1CF, AADAC, ABCB11, ABCC6, ABCG8, AHSG, ALB, ALDOB, AMBP, APOA1, APOA2, APOA4, APOA5, APOB, APOF, APOH, ARG1, ASGR1, B3GNT2, BAAT, BHMT, C8A, C8B, C9, CCR6,
CD5L, CFHR2, CLEC4F, CPB2, CPN1, CPS1, CREG2, CYP1A2, CYP7A1, DMGDH, DPYS, DSC3, ELOVL2, F11, F2, F8, FABP1, FBP1, FGA, FGB, FGG, GC, GEMIN4, GLS2, HNF4A,
HPX, HRG, HSD17B2, IGFBP1, IL22RA2, ITIH1, JCHAIN, KCNG3, KCNH6, KCNJ16, KNG1, KRT18, KRT8, LIPC, MARCO, MAT1A, MBL2, MGAM, NR1I2, OTC, PAH, PKLR, PLG, PROC, PVRIG,
PZP, RAG1, RGN, RPS12, SAA1, SAA4, SERPINF2, SLC10A1, SLC15A2, SLC22A1, SLC27A5, SLC2A2, SLPI, STAB2, TAT, TIMD4, TOMT, TTR, UGT2A3
